Organism: Homo sapiens
Source: CM4AI KOLF21J CRISPRi Gene Perturbation Atlas, Harmonizome

Up-regulated genes (229):
OR13A1, RORC, CIBAR2, MEIKIN, LRRC74B, H1-8, AQP7B, VPS26B, THSD1, SPINK14, TAS2R3, C5orf52, BARD1, PRKRA, RHAG, ALX3, CILP2, FGF18, LOXL3, APBB1IP, ZSCAN2, SPRR2A, TNFSF4, CD70, MTTP,
TGM3, ADH7, CHRND, TCF21, VCX3A, F7, SCHIP1, PRR29, ITGA10, APOBEC3A, NEURL3, LGALS4, C1orf162, NFILZ, OC90, PRRT1B, PCCB, FEM1A, THEM5, RBBP8, PRSS38, OOSP3, CYP4B1, GAPDHS, CRPPA,
ST6GALNAC2, CHODL, NPY2R, H2BC11, DMRTB1, NR0B1, SNCA, NCR3LG1, DDC, PNMA8B, DCT, SF3A3, SMIM17, ARRDC5, LGSN, KCNS1, PIAS4, SPMIP7, TBC1D28, OPN4, MPL, BDKRB1, TNFRSF9, TUBB8, KCNJ3,
SLC24A5, ARMCX5-GPRASP2, FCAMR, GPR12, TMEM106C, ZEB1, CDK9, POLE, AQP8, ARMH2, TAS2R13, CACNG3, OR51A4, CKAP4, CH25H, ACKR3, CTSW, ZNF217, PLGLB2, VSX2, ALDH8A1, GRM4, CALCR, KHDC1L, BCL7C,
OR1D2, ISLR, NEU4, EXOC3L4, FBXW5, QRFPR, NEK4, CRYBA1, TEKT3, PAN2, NTSR2, OR2AJ1, PADI4, HNRNPC, DET1, TRIM73, CABP7, STK11, A1CF, TYRP1, PRSS41, TMEM163, SHISA7, SLC52A1, C8orf74,
PCDHA3, LAMA3, IL18R1, SDR42E2, TNFRSF1A, ICA1L, MMP13, GJA10, MUC5B, VSTM2A, MS4A5, DRD4, POU3F2, ITGAD, RNF113B, PCLAF, VAV1, ITFG2, GPR39, KCNG3, OTUD7A, PIGZ, APOBEC3H, USH1G, TPI1,
CFI, PITX2, RAB7B, GATA5, PDCD1LG2, GRAPL, PLPP4, SMIM13, ABRACL, ARSH, C11orf87, GPR155, NKD2, MRC1, GLYATL1B, RHEX, CFAP206, SNAI2, WEE2, CYP21A2, GPR22, SEPTIN2, POU2AF2, IL12A, SLC25A48,
ILDR2, ZC3H11C, MOB3C, GRP, FAIM2, PHKB, EID2, GATA3, PRDM12, FNDC9, CFAP184, CYSRT1, CENPB, ASTE1, LTF, PANO1, CFAP119, CYP4A22, KCNJ1, ST18, AREG, ABHD18, WDR93, AAK1, GATA6,
PRELP, BTG4, DEPP1, BTNL2, LITAFD, ADAMTS9, TMOD4, B4GALNT1, POTEJ, FGF9, ORAI2, VEGFB, SMPX, LRRC36, CADM2, GALNT15, STING1, NPAS4, EHF, PTPDC1, COLEC10, IFT56, KLHL6, TOR1B, CD177,
MCHR1, CD300E, ALAS2, BCO1

Silenced gene: CBX3
